Procarbazine-54 mg/kg in Water-Rat-Bone marrow-5d
Rattus norvegicus, Enrichr library DrugMatrix

Set type: genes differentially expressed in rat or human cells and tissues after a compound
Resource: https://ntp.niehs.nih.gov/drugmatrix/

Up-regulated or higher (313):
Acly, Acp5, Acta2, Aif1, Alad, Alox15, Amfr, Anapc5, Ankrd13c, Anp32a, Apoa1, Apoe, Arl2bp, Arl8b, Atg12, Atp5f1a, Atp5f1c, Atp5f1d, Atp5mf, Atp5pb, Atp5po, Atp6v0b, Atp6v1a, Atp6v1f, Bpgm,
Btf3, Bzw2, C1h9orf40, C1qa, C1qb, C1qbp, C1qc, C2, Ca2, Cavin2, Ccng1, Ccz1, Cd1d1, Cd63, Cd74, Cdc42, Cdc42ep3, Cdca4, Cdh1, Cela1, Cfl1, Chchd3, Ciao2a, Cib1, Cks2,
Clec4a3, Clic2, Clns1a, Clta, Cltc, Cma1, Cndp1, Cnn2, Col10a1, Col4a1, Cotl1, Cox5a, Coxfa4l3, Cpa3, Cstb, Ctla2a, Ctss, Cxcl12, Dcun1d5, Ddx21, Decr1, Dnaja2, Dnajc8, Dnajc9, Dnase1l3,
Dohh, Dusp7, Dynll1, Eef1b2, Eef1g, Ehd4, Ei24, Eif2s2, Eif3g, Eif4a1, Emb, Esd, Etf1, Etfb, Ewsr1, Exosc7, F5, Fabp4, Fam117a, Fam98c, Farsb, Fbl, Fcgrt, Fcna, Fech,
Fermt3, Fgl2, Fhl1, Fth1, Galnt2, Gbe1, Gda, Gins1, Gja1, Glul, Gpc1, Gpnmb, Gpx8, Grn, Gspt1, Gtf2h5, Gypc, H2ax, H2az2, Hmbs, Hmga2, Hmgb1, Hmgb2, Hmgn1, Hmox1,
Hnrnpk, Hp, Hprt1, Hspa8, Hspe1, Hypk, Ibsp, Id2, Inpp5b, Irf7, Isca1, Itm2c, Kank1, Kdelr1, Kdelr2, Pnp, Krcc1, Lamtor2, Lcp1, Ldha, Ldhal1, Lgals1, Lgals3bp, Lgalsl, Llph-ps1,
LOC100910973, Lrba, Lrrc42, Lsm5, Lsp1, Luc7l2, Lyl1, Lyz2, Maf, Manf, Marcks, Mdh2, Memo1, Mgat3, Mgmt, Mier1, Mif, Minpp1, Mki67, Mkrn1, Mmp14, Mpp1, Mrpl17, Mrpl18, Mrpl43,
Mrpl53, Mrps7, Mrto4, Mta2, Mtx2, Mybl2, Nap1l1, Ndufa5, Ndufb5, Ndufb7, Ndufs6, Ndufs7, Ndufv2, Nedd4, Nfe2, Nin, Nipsnap3a, Nme2, Nop58, Npc2, Npm1, Nptn, Npy, Nudc, Nxt1,
Orc6, Pacc1, Paics, Pcbp1, Pck2, Pcolce, Pdlim1, Pecr, Pgam1, Plbd2, Popdc2, Ppa1, Prdx1, Prdx2, Prps1, Psenen, Psma2, Psma4, Psma5, Psma6, Psmb4, Psmc1, Psmc5, Ptpn11, Pttg1ip,
Qki, Rab5if, Rad23b, Ran, Rbm3, Rbpms2, Rexo2, RGD1563521, Rnasek, Rnaset2, Rnf10, Rnf130, Rpia, Rpl13a, Rpl23, Rpl29, Rpl32, Rpl35a, Rpl6, Rps10, Rps17, Rps20, Rps3a, Rps5, Rps7-ps20,
Rps8, Rpsa, Rrm1, Rsad2, RT1-Da, RT1-DMb, Sap18, Sdf2l1, Sdf4, Sdhb, Selenof, Selenop, Septin5, Sh3bgrl3, Slc25a3, Slc40a1, Slc48a1, Slco2b1, Smad5, Smap2, Snrnp40, Snrpb, Snrpel1, Snw1, Snx5,
Sod1, Son, Sparc, Spp1, Ssr2, Stmp1, Sub1, Tacc3, Tagln2, Tceal8, Tfdp1, Tfrc, Timm23, Tmcc2, Tmem176a, Tnc, Tpm2, Tpm4, Tpt1, Trappc1, Tsc22d1, Tsc22d4, Tspan3, Ttyh3, Ucp2,
Uqcrh, Utp3, Vcam1, Vdac2, Vdac3, Vmp1, Vwf, Wdr1, Ybx1, Ybx3, Zc3h15-ps3, Zfhx4, Zfp638

Down-regulated or lower (287):
Rbm8a, Sh2b1, Mknk1, Pts, Fnbp4, Pip5k1c, Pkib, Mbd3, Tubb5, Tcp11l2, LOC685548, Notch2, Hnrnpa1, Kmt2b, Trak2, Lsm14a, Syvn1, Xpo7, Fem1b, Tmem43, Limd2, Prg2, Pgls, Psme4, Puf60,
Dnmt1, Rpl39, Jun, Hck, Adgre5, Hnrnpm, LOC366772, Sert1, Nnt, Clk4, Dpp4, Ptpn6, Ankrd10, Srgn, Lcn2, Ahdc1, Rabl6, Tprg1l, Mag, Nlgn2, Hpn, Haus4, Ubqln4, Map3k12, Macroh2a1,
Septin1, Stk10, Msl2, Slpi, Ptpn7, Ap2m1, Ppm1f, Ebf1, Uhrf2, Fbxw5, Cyp1b1, Arhgef18, Lmo4, Hemgn, Cggbp1, Rps15, Cdipt, Polr2g, Zfp36l2, Sdcbp, Cbfb, Tmpo, Rbm10, Dennd4b, Imp4,
Chd3, Hal, Rai14, Ncoa3, Wipf1, Cxxc5, Rack1, HIST1H4B, Ccr5, Osbpl9, Lbr, Hipk1, Lig4, Akap4, Atp1b3, Slc16a3, Mgat1, Ppp1r18, Cabp7, Pcsk7, Hmgn3, Arhgdib, Nup210, Fbxl5, Ddx54,
Prdx4, Mat2b, Fmnl3, Arhgap45, Tuba1b, Gtpbp2, Cd53, Grik5, S100b, Cdk19, Sit1, Tubb4b, Csde1, Srsf11, Pnrc1, Il16, Psmb3, Nid2, Nipsnap1, Urod, Grpr, H1f0, Rbm39, Bloc1s2, Dusp2,
Ppp1cb, Ndel1, Top1, Crmp1, Ogt, Asic3, Glod5, Anp32e, Pkn1, Plat, Cnp, Anxa1, Eif5, Khk, Adra1b, Akap12, Prpsap2, S100a9, Hrk, Ywhah, Gle1, Use1, Atp1a3, Glcci1, Stradb,
Prr14, Calm2, Srsf5, Abtb1, Hopx, Myh9, Cops4, Tes, Rgr, Pnrc2, Arl5c, Rassf5, Fcmr, Hdac1, Adam10, Emc3, Flna, Vim, Slc16a1, Igfbp5, Clcn1, Ghdc, Il2rg, Prc1, Ptp4a3,
Serp1, Cnot8, Gapvd1, Phf2, Nptxr, Ube2b, Hip1r, Tnfsf12, Fbxo11, Kel, Fam98a, Adora1, Usp3, Gnb1, Rab27a, Fcnb, Copb2, Gmfg, Sptbn1, Tor1aip1, Numb, Arhgap8, Slc14a2, Cd37, Resf1,
Map4k2, B3GNT1, Tat, Atp5mc2, Blk, Nr1h2, Myo1g, Furin, Polr1h, Kifc1, Mvd, Psmb7, Stk38, Gldc, Acyp1, Prph, Mmgt2, Nrbp1, Pan3, Rps6, Abcb6, Pglyrp1, Lig1, Ostf1, Pi4ka,
Tfg, Hand1, Atosb, Cmtm7, Adora3, Txnip, Ctbp1, Gphn, Pcmtd2, Orm1, Eps8, Kcnn4, Pth2r, Sf3b2, Uso1, Arap1, Gpbp1, Btg2, Slk, Tmem131l, Adra2b, Tbce, Dstn, Kcnt1, Rps11,
Ip6k1, Cdip1, Baat, Rab43, Pik3cd, Araf, Myo9b, Bach1, Chst10, Map2k5, Abtb2, Alox5ap, Grk2, Rpl12, Plac8, Ap1s2, Wtap, Mrps5, Nop53, Vipr1, Tmem14c, Pklr, Isca2, Lrrc41, Cyb561a3,
Slu7, Ets1, Gatad2b, P2rx2, Tpsb2, Bst1, Syk, Psmc4, Suox, Stmn1, Cnppd1, Jchain
